Organism: Homo sapiens
Source: Harmonizome dataset Tahoe Therapeutics Tahoe 100M Perturbation Atlas
Set type: drug perturbation
Association: gene-drug perturbation associations by differential expression of gene following drug perturbation
Measurement: gene expression by RNA-seq

Increased expression (100):
- EZR (ezrin)
- MAML2 (mastermind like transcriptional coactivator 2)
- CEMIP (cell migration inducing hyaluronidase 1)
- VEGFA (vascular endothelial growth factor A)
- HYOU1 (hypoxia up-regulated 1)
- MYH9 (myosin heavy chain 9)
- B2M (beta-2-microglobulin)
- DSPP (dentin sialophosphoprotein)
- APLP2 (amyloid beta precursor like protein 2)
- ITGA6 (integrin subunit alpha 6)
- MBNL2 (muscleblind like splicing regulator 2)
- EEF2 (eukaryotic translation elongation factor 2)
- PABPC1 (poly(A) binding protein cytoplasmic 1)
- RACK1 (receptor for activated C kinase 1)
- GPRC5A (G protein-coupled receptor class C group 5 member A)
- HSP90AB1 (heat shock protein 90 alpha family class B member 1)
- HNRNPA2B1 (heterogeneous nuclear ribonucleoprotein A2/B1)
- PPP1R15A (protein phosphatase 1 regulatory subunit 15A)
- HSP90AA1 (heat shock protein 90 alpha family class A member 1)
- FAT1 (FAT atypical cadherin 1)
- FLNB (filamin B)
- NDRG1 (N-myc downstream regulated 1)
- ANXA1 (annexin A1)
- RPL23 (ribosomal protein L23)
- CALR (calreticulin)
- PLEC (plectin)
- ENO1 (enolase 1)
- AGAP1 (ArfGAP with GTPase domain, ankyrin repeat and PH domain 1)
- NFE2L1 (NFE2 like bZIP transcription factor 1)
- TPM3 (tropomyosin 3)
- KRT18 (keratin 18)
- ATXN1 (ataxin 1)
- AKAP9 (A-kinase anchoring protein 9)
- FTH1 (ferritin heavy chain 1)
- PDIA6 (protein disulfide isomerase family A member 6)
- RPS3 (ribosomal protein S3)
- RPS12 (ribosomal protein S12)
- SRRM2 (serine/arginine repetitive matrix 2)
- DSTN (destrin, actin depolymerizing factor)
- LRRFIP1 (LRR binding FLII interacting protein 1)
- EMP1 (epithelial membrane protein 1)
- SLC2A1 (solute carrier family 2 member 1)
- ANKRD11 (ankyrin repeat domain 11)
- MACF1 (microtubule actin crosslinking factor 1)
- HUWE1 (HECT, UBA and WWE domain containing E3 ubiquitin protein ligase 1)
- HSPA8 (heat shock protein family A (Hsp70) member 8)
- HERPUD1 (homocysteine inducible ER protein with ubiquitin like domain 1)
- SET (SET nuclear proto-oncogene)
- P4HA1 (prolyl 4-hydroxylase subunit alpha 1)
- ERO1A (endoplasmic reticulum oxidoreductase 1 alpha)
- SPTBN1 (spectrin beta, non-erythrocytic 1)
- AHR (aryl hydrocarbon receptor)
- HNRNPA1 (heterogeneous nuclear ribonucleoprotein A1)
- PCBP2 (poly(rC) binding protein 2)
- HSPA9 (heat shock protein family A (Hsp70) member 9)
- SERF2 (small EDRK-rich factor 2)
- PGM3 (phosphoglucomutase 3)
- PCM1 (pericentriolar material 1)
- TNIK (TRAF2 and NCK interacting kinase)
- ESYT2 (extended synaptotagmin 2)
- GOLGA4 (golgin A4)
- TMF1 (TATA element modulatory factor 1)
- CSNK1A1 (casein kinase 1 alpha 1)
- YBX1 (Y-box binding protein 1)
- MPRIP (myosin phosphatase Rho interacting protein)
- HKDC1 (hexokinase domain containing 1)
- ASPH (aspartate beta-hydroxylase)
- NUMA1 (nuclear mitotic apparatus protein 1)
- KTN1 (kinectin 1)
- RAI1 (retinoic acid induced 1)
- FNDC3B (fibronectin type III domain containing 3B)
- RAB6A (RAB6A, member RAS oncogene family)
- SMC1A (structural maintenance of chromosomes 1A)
- TPI1 (triosephosphate isomerase 1)
- TMED2 (transmembrane p24 trafficking protein 2)
- STT3A (STT3 oligosaccharyltransferase complex catalytic subunit A)
- RPL3 (ribosomal protein L3)
- PGK1 (phosphoglycerate kinase 1)
- SF3B1 (splicing factor 3b subunit 1)
- EHBP1 (EH domain binding protein 1)
- TMBIM6 (transmembrane BAX inhibitor motif containing 6)
- DNAJC5 (DnaJ heat shock protein family (Hsp40) member C5)
- HSPD1 (heat shock protein family D (Hsp60) member 1)
- NCOR2 (nuclear receptor corepressor 2)
- KMT2E (lysine methyltransferase 2E (inactive))
- EEPD1 (endonuclease/exonuclease/phosphatase family domain containing 1)
- BNIP3L (BCL2 interacting protein 3 like)
- KIF16B (kinesin family member 16B)
- RPL26 (ribosomal protein L26)
- FLNA (filamin A)
- RALGAPA2 (Ral GTPase activating protein catalytic subunit alpha 2)
- KLHL29 (kelch like family member 29)
- EIF4G1 (eukaryotic translation initiation factor 4 gamma 1)
- ADAM10 (ADAM metallopeptidase domain 10)
- ASAP2 (ArfGAP with SH3 domain, ankyrin repeat and PH domain 2)
- ATP6AP2 (ATPase H+ transporting accessory protein 2)
- FTL (ferritin light chain)
- NPSR1 (neuropeptide S receptor 1)
- HNRNPDL (heterogeneous nuclear ribonucleoprotein D like)
- MCL1 (MCL1 apoptosis regulator, BCL2 family member)

Decreased expression (100):
HSPA5 GAPDH H1-0 CD2AP ANXA2 AGR2 CD55 GMDS GPX2 LMO7 ASNS CTNNB1 ARL6IP1 RAB7A PLSCR1 RRBP1 STAT1 HSP90B1 TPT1 ITFG1 RPS24 PARP14 SLC25A36 RAB1A AP3B1
PRSS3 SCD TNFRSF21 NCOA7 CEACAM6 IER3 GPHN ZC3H12B XAF1 STAU1 HLA-C HMGB1 S100A10 MUC17 HLA-E PARP4 WDR45B RIGI ARF1 LLGL2 PUM2 MECOM ALDOC RTN3 MCU
CAMKMT COPB2 SMC4 H3-3B IARS1 OSBPL3 ACTG1 LY6E NF1 ANKHD1 MX2 ROCK2 FAF1 RPN1 MACC1 CASK TM4SF1 NFE2L2 PDIA4 VTI1A TAF1D MED13 ST14 RAB1B AP2B1
TSPAN8 TASP1 NT5C2 CBL ATAD5 ACTN4 LAMA4 MTAP MUC1 NECTIN2 RAD21 PTBP3 KDM3A RPLP0 TFRC UBE2I MDK RSAD2 GRB2 NAA50 ACACA SH3RF1 NPR2 UGGT2 CDK13

Gene set: Citalopram (hydrobromide)_KATO III
Citalopram (hydrobromide) perturbation in KATO III cell line (Tahoe Therapeutics)
